# A549 VELIPARIB 10UM 24H

Organism: Homo sapiens
Source: Enrichr library Sciplex Drug Perturbation Signatures 2025
Set type: genes differentially expressed after treatment with a drug or compound
Resource: https://jaspar.elixir.no/

Up-regulated or higher (500):
AACS, AARS1, ABCC2, ABCF1, ABCG2, ABI1, ABRAXAS2, ABTB3, ACOD1, ACYP2, ADAM17, ADCY9, ADGRG6, AKR1B10, AKR1C1, AKR1C2, AKR1C3, ALCAM, ALDH1A1, ALDH2, ALDH3A1, ALDH3A2, ANKIB1, ANKLE2, ANKRD11,
ANKRD23, ANKRD28, ANKRD33B, ANXA1, ANXA2, AOPEP, AP3B1, APTX, ARF1, ARHGAP24, ARHGEF12, ARID1B, ARID4B, ARL4C, ARNT2, ARPC4-TTLL3, ASAP1, ASCC3, ASPH, ASTN2, ASXL2, ATAD5, ATL3, ATP2B1, ATP5MC3,
ATP8B1, ATXN7, B2M, BAZ2B, BCL2L1, BICD1, BLTP1, BMPR2, BOD1L1, BRCA1, BRD4, BRI3BP, BTBD2, BUD23, CACNA2D1, CALM2, CAMK2D, CAMSAP2, CAND1, CAVIN1, CBR1, CBX4, CBX5, CCDC88A, CCDC93,
CCNI, CCNT2, CCT3, CCT6A, CD320, CD59, CD99L2, CDC45, CELF1, CENPX, CEP290, CHCHD2, CHORDC1, CLINT1, CLIP1, CLPTM1L, CLU, CNN3, COPA, COPS6, COX8A, CPSF3, CRTAP, CSNK1A1, CSNK1G1,
CSTF3, CUEDC1, CUL3, CWF19L2, CYP24A1, DAG1, DCBLD2, DCLK2, DDB1, DDX1, DENND1B, DESI2, DIAPH1, DIPK1A, DMXL2, DOCK7, DPEP2, DPY19L3, DRAM1, DSG2, DSTN, DTX2, EDEM3, EEFSEC, EFR3A,
EGLN1, EHBP1L1, EIF3H, EIF4B, EIF4G1, EMC3, EML2, ENAH, ENO1, ENSA, EPN2, EPRS1, ERBIN, ERN1, ERO1B, ESF1, EXO1, EXOC4, EXOC6B, EXT1, EYA4, FADS2, FAM133B, FAM13A, FAM193B,
FAM53C, FAT1, FBXO28, FDXR, FGD6, FHIT, FLNA, FRK, FRYL, GALNT10, GAPDH, GAPVD1, GCLC, GCLM, GCN1, GIPC1, GLDC, GNB1, GNG11, GNPDA1, GOLGA8B, GOT2, GPC6, GPRIN3, GPX2,
GRB2, GSR, GTPBP4, GXYLT1, H3-3B, HAUS2, HAX1, HDAC8, HIBCH, HMG20A, HMGA1, HNRNPA1, HNRNPF, HNRNPK, HNRNPU, HSF1, HSPA8, HSPD1, IARS1, IGSF1, IL6ST, ILF3, IMMP2L, INVS, ITFG1,
ITPA, JAK1, JPT1, KAT6B, KCMF1, KCTD3, KHSRP, KIF16B, KMT2A, KNOP1, KPNB1, KRT18, KRT7, KRT8, KRT81, KYNU, LACTB2, LAMA5, LAMB1, LARP4, LCOR, LIMS1, LITAF, LMF2, LRIG1,
LRP6, LRRC59, LTBP1, MAFK, MAGT1, MAP1B, MAP3K1, MAP3K11, MAP4K3, MAPK1, MARCHF5, MARCHF7, MARCKS, MARK2, MASTL, MBOAT7, MCM6, MDH2, MDM4, MEF2D, MELTF, METTL8, MGST1, MIURF, MKNK1,
MLLT10, MMADHC, MMP7, MORC4, MPG, MPRIP, MPZL1, MRPL30, MRPS18B, MTHFD2, MTIF2, MYEOV, MYH9, MYO5A, MYO6, N4BP1, NACA, NAMPT, NAP1L1, NBDY, NCAPG2, NCKAP1, NCOA3, NCOR2, NEDD4,
NEDD4L, NEO1, NETO2, NFIB, NHERF1, NME4, NMT1, NOL11, NONO, NOP56, NPM1, NQO1, NRCAM, NRIP1, NT5C3A, NT5DC1, NUFIP2, NUP160, ODR4, OGA, OLFM2, ONECUT2, OSBPL9, OSGIN2, OST4,
PA2G4, PANK2, PARK7, PCCA, PCDHB11, PCED1B, PCGF5, PCNX1, PDCD6IP, PDE3A, PDIA6, PDPR, PEDS1, PFKP, PFN1, PHC3, PHF14, PHGDH, PHRF1, PIK3C2A, PIKFYVE, PIN4, PKM, PKP2, PLCE1,
PLCH1, PLOD2, PLPP1, PLXNA2, PMEPA1, POGZ, POLN, POLR2A, POLR2L, PON2, PPIG, PPP3CA, PRCC, PRICKLE2, PRKDC, PRPF38B, PRRC2C, PRXL2A, PSMB1, PSMB5, PSMD2, PSME4, PSMF1, PTBP3, PTMA,
PTPN14, PTPRF, PTRH2, PUS7, RAB11FIP1, RAB33B, RAB8A, RABEP1, RAD18, RAD21, RAI14, RAPGEF2, RASAL2, RBFOX2, RBFOX3, RCC1, RCC2, RECQL, REST, RETSAT, REXO2, RFWD3, RNASEH1, RNF130, RNF145,
RNF19A, RNF216, RNF43, ROBO1, RPL3, RPL30, RPL37, RPL38, RPL39, RPL5, RPLP2, RPN1, RPP38, RPS23, RPS24, RPS27A, RPS5, RPS6KC1, RUFY1, S100A10, SCD, SDC1, SEC61A1, SELENOI, SERPINB6,
SERPINE1, SET, SKIC3, SLC12A2, SLC16A5, SLC1A5, SLC25A1, SLC35B4, SLC39A8, SLC4A7, SLC6A6, SLC7A11, SLIT3, SMARCC1, SMARCC2, SMC1A, SNX9, SOCS5, SOCS6, SPTBN1, SQLE, SREBF1, SRPK2, SRSF7, SSR1,
ST8SIA4, STAT3, STK4, SYT1, TAF1D, TAGLN2, TAOK3, TASP1, TBC1D5, TCF20, TCP11L1, TEAD1, TFRC, TGFB2, THRAP3, TIMM50, TLN1, TM9SF3, TMEM123, TMEM178B, TMEM245, TNFRSF10B, TNFRSF10D, TNKS, TOR1AIP2,
TPD52L1, TPI1, TPM3, TRAM1, TRIP12, TSG101, TSR1, TTK, TUBB, TXNL1, UBAP2L, UBB, UBE2G1, UBE2Z, UBL4A, UBR4, UBR5, UGDH, UPF3A, UQCR11, USP12, USP14, USP37, USP54, USP6NL,
USP8, VAV3, VCAN, VCL, VIM, VPS72, VWA8, WDFY1, WDR26, WDR33, WDR43, WDR82, WWTR1, XRCC2, YME1L1, ZC3H13, ZC3H7B, ZEB1, ZFAND5, ZFYVE16, ZNF121, ZNF217, ZNF24, ZSWIM7, ZZEF1

Down-regulated or lower (499):
AATF, ABCC1, ABCC3, ABCC4, ABCC5, ACBD3, ACBD6, ACTN4, ADAM10, ADGRA3, AFF4, AGAP1, AGR2, AHCYL2, AHI1, AK1, AKAP10, AKAP13, AKT3, AMBRA1, ANK3, ANKRD13C, ANKRD30A, ANKRD44, AP2B1,
APP, ARHGAP1, ARHGAP26, ARHGAP42, ARHGEF28, ARID2, ARIH1, ARIH2, ARL15, ATAD2, ATAD2B, ATG12, ATP6V1A, ATP9A, ATXN2, ATXN2L, B4GALT1, BABAM2, BASP1, BBX, BCAS3, BIRC6, BMP6, BMPR1B, BORCS5,
BPTF, BRWD1, CACNA1D, CADM2, CALR, CAMK2G, CAPNS1, CASK, CCDC91, CCM2, CCNJL, CCSER2, CD109, CD46, CD55, CDC42BPB, CEACAM6, CEP112, CEP128, CHD3, CHD9, CHN1, CLASP2, CLIP2, CLMN,
CMIP, CMSS1, CMTM8, CNKSR3, CNNM1, CNTN1, CNTNAP3B, CP, CPLANE1, CPNE4, CRIM1, CRLS1, CSGALNACT1, CSNK1G3, CSTPP1, CTBP2, CTNNA1, CTSA, CTSB, CTTN, CUX1, DCAF7, DDHD1, DENND1A, DENND4C,
DENND5B, DGKH, DHRS3, DHX57, DNAAF9, DNMT3A, DOCK5, DPH6, DPP8, DPYSL2, E2F3, EAPP, EBF1, EFNA5, EGFR, EHBP1, EIF6, EML4, EMP3, EPB41, EPC1, EPS8, ERC2, ESYT2, ETNK1,
EVL, EZR, FAF2, FAM107B, FAM168B, FANCC, FBXL20, FBXO11, FCGBP, FGD4, FIGN, FN1, FNBP1, FNBP4, FOSL1, FOXK1, FOXK2, FOXP1, FRMD3, FTL, FTO, GAB2, GEN1, GFPT1, GGA2,
GNAQ, GOLM1, GOSR1, GPATCH8, GPCPD1, GPRC5A, GRIN2D, GRK5, GSK3B, GTF2E2, GTF2IRD2B, HADHB, HDGF, HDLBP, HECTD1, HECTD4, HIP1, HM13, HNRNPR, HOMER2, HSPA5, IFT74, IGF1R, IGF2BP3, IGFBP3,
IP6K1, ITGA3, ITGB5, ITPR2, ITSN1, JADE1, JMJD1C, KDM3B, KDM5A, KDM5B, KIAA0319L, KIF11, KIFC3, KLF3, KLF7, KLHDC10, KMT2C, LARGE1, LARP4B, LBR, LCLAT1, LDLRAD4, LGR4, LHFPL2, LIMCH1,
LLGL2, LMBR1, LMTK2, LNPEP, LONP2, LPGAT1, LRBA, LRMDA, LRP10, LRP1B, LRRFIP2, LURAP1L, MACROD2, MAGED1, MAGI2, MAML3, MAP3K2, MAP3K20, MAP7, MAPKAP1, MAST4, MAVS, MBD5, MCU, MEF2A,
METTL16, MGLL, MIPOL1, MKI67, MLLT3, MLPH, MLXIP, MMAB, MPHOSPH9, MROH1, MRPL33, MRTFA, MRTO4, MSRA, MTCL1, MTDH, MUC5AC, MUC5B, MYADM, MYDGF, MYO18A, MYO1D, MYO1E, MYO9A, MZT2A,
NCOA1, NCOA2, NCOA6, NFAT5, NFATC2IP, NFATC3, NFE2L2, NINL, NLN, NOP58, NOSTRIN, NPAS2, NR1D2, NR4A1, NRG1, NRP1, NSD2, NTN4, NUBPL, NUCB1, NUMB, OSBPL8, OSMR, P4HB, PABPC1,
PAFAH1B1, PAN3, PARD3, PARD3B, PATJ, PCDH9, PCNX2, PDE10A, PDE4B, PDE4D, PDE7B, PDE8A, PDIA4, PDZD8, PHACTR4, PHF20, PHF21A, PHLPP1, PLA2G4A, PLCB1, PLCB4, PLD3, PLEC, PLEKHA5, PLEKHA7,
POC1B, POLK, PPFIBP1, PPP1R13B, PPP1R9A, PPP4R1, PREPL, PRKCA, PRKCE, PRKCSH, PRTG, PSD3, PTGES2, PTGR1, PTK2, PTPN12, PTPN3, PTPRJ, PUM2, RAB1A, RAB3GAP2, RAD51B, RALGAPA1, RALY, RASSF3,
RBM39, RBM47, RBM6, RBMS1, RCOR1, REEP3, REPS1, RERE, RHPN2, RIC1, RIN2, RIOK3, ROCK1, RPAP2, RPH3AL, RPL23A, RPL29, RPL35A, RPL37A, RPL8, RPN2, RPS16, RPS17, RPS6, RPS8,
RPS9, RPTOR, RSBN1L, RTN4, S100A4, SAE1, SASH1, SCAF11, SCARA5, SCMH1, SECISBP2, SEL1L3, SEPTIN6, SEPTIN7, SETBP1, SETD2, SEZ6L2, SFTPA2, SH3D19, SHANK2, SHLD1, SHTN1, SINHCAF, SIPA1L3, SKIL,
SLC22A3, SLC23A1, SLC35F3, SLC36A4, SLC38A1, SLC39A11, SLC44A1, SLC7A5, SLTM, SMAD2, SMG6, SMOC1, SMURF2, SNAP25, SNX14, SNX29, SOS1, SPAG9, SPATA6L, SPATS2, SPICE1, SPIDR, SPNS1, SRGAP1, SRSF11,
SRSF4, ST6GAL2, ST7L, STARD13, STK24, STRN3, SUCLG2, SUMO1, SVIL, SYNRG, TACC1, TANC2, TANK, TAOK1, TASOR2, TBC1D8, TBL1X, TBXAS1, TCERG1, TCF12, TCF25, TFDP2, TFPI, TGM2, THRB,
THSD4, THSD7A, TMCC1, TMEM117, TMEM41B, TMOD3, TMSB10, TMTC2, TNRC6A, TNS3, TOM1L2, TOP6BL, TP53, TP63, TPM4, TPR, TPST1, TRIO, TRPM7, TRRAP, TSC2, TSC22D1, TSPAN14, TTC17, TTC28,
TXN2, UACA, UBA2, UBAP1, UBAP2, UBE2K, UBP1, UBTD2, UNC13A, UNC13B, URI1, USP25, USP40, USP48, USP53, USP7, UTP20, UTRN, UTY, VIRMA, VMP1, VPS53, VPS54, VSIG10, WAPL,
WASF2, WDPCP, WDR59, WWC1, WWC2, WWOX, XXYLT1, YEATS4, YIPF4, YWHAE, ZBTB20, ZBTB38, ZC3H18, ZFHX3, ZNF367, ZNF407, ZNF518A, ZNF609, ZNF644, ZNF652, ZNRF3, ZSWIM5, ZSWIM6, ZXDC
